benperidol-4196
Homo sapiens, Harmonizome dataset CMAP Signatures of Differentially Expressed Genes for Small Molecules

Set type: small molecule perturbation
Association: gene-small molecule associations by differential expression of gene following small molecule perturbation
Measurement: gene expression by microarray

Increased expression (100):
ACSBG1, ACSS3, ADH1B, AKAP5, ANGPTL4, AP2A2, APBB2, ASGR2, ATG10, ATP10A, BICDL1, C11orf21, CCT8, CEACAM6, CFB, CHRNG, CLCN7, CLUL1, CMAHP, COL21A1, CT62, CTC1, CTNS, DBNDD1, DGCR2,
DMBT1, DNAJA4, DNAJB12, DNAJB9, DOCK6, DPYS, EGOT, GABRB2, GAL3ST4, GHRHR, GJA8, GLUL, GLYAT, GNAQ, GNG3, GNG7, GP2, GPM6A, GPR21, HBB, HDAC6, HERPUD1, HHAT, HSD3B1, IL11,
ING4, ITGA4, ITPR2, KCNIP1, KIR2DS1, LINC00115, LOC100286895, LRP1, LRRC15, MINDY1, MMP24, MPZ, MTAP, NAB1, NR4A2, NR6A1, NRF1, NTNG1, OGDHL, PGPEP1, PIAS4, PKNOX2, PLK4, PRB1, PRKCE,
RFX2, RIN3, ROM1, RPRM, RUFY3, SCD, SDS, SERPINB3, SETDB1, SLC17A7, SLC68A1, SMAD5-AS1, SMOX, SSTR5, THBS3, THSD4, TK2, TM4SF4, TNFRSF11B, TRAC, TRPC2, WSB1, ZC2HC1C, ZHX3, ZNF467

Decreased expression (96):
CNNM4, ZNF747, SLC9A3, RSPH14, TNK1, MAP4K2, LIME1, TUBA3C, H2AC13, TPRA1, GABBR1, PLCG2, DSPP, NBEAL2, ODF2, PROX1, PLEKHG6, ADAM23, TIMP4, H2AC14, HOXC10, CAMKMT, FMO4, MYO1F, KLF13,
RAPGEFL1, PLD3, ANXA10, IRF2, MRPS18C, FLT4, H1-3, FOXA1, RELB, NSUN6, NACA2, PAIP2B, LY6D, GSTA3, TGFBI, LPAR4, IFT140, SCUBE3, ARHGAP22, ANTKMT, CRYGC, MGP, KCNJ12, ANKRD2, ZNF480,
MAGEF1, SERGEF, GPX2, MANBA, ACE, MTSS2, MB, SLC37A1, PRSS12, H2BC15, TINAGL1, ARRB2, VASH1, LRRC61, CLTCL1, CD68, ITGB7, ERN2, BCAS3, EBF2, TLN1, KANSL3, TRPV1, PPP2R3B, LOC157562,
OR2F1, TUBA3D, ARPIN, CBLIF, ALG12, FBXW7, RAPSN, TMPRSS4, NTSR1, H2BC11, LTC4S, PLBD1, CCNT1, TBC1D17, LRRC23, KIAA0319L, SCIN, BFSP1, CAPN15, CYBRD1, C1R
